Set: TUBB1
Species: Homo sapiens
Database: Harmonizome dataset LINCS L1000 CMAP CRISPR Knockout Consensus Signatures
Description: tubulin, beta 1 class VI. This gene encodes a member of the beta tubulin protein family. Beta tubulins are one of two core protein families (alpha and beta tubulins) that heterodimerize and assemble to form microtubules. This protein is specifically expressed in platelets and megakaryocytes and may be involved in proplatelet production and platelet release. A mutations in this gene is associated with autosomal dominant macrothrombocytopenia. Two pseudogenes of this gene are found on chromosome Y.[provided by RefSeq, Jul 2010] (NCBI Entrez Gene Database, 81027)
Link: https://ncbi.nlm.nih.gov/gene/81027
Set type: gene perturbation
Association: gene-gene associations by differential expression of gene A following perturbation of gene B
Measurement: gene expression by L1000 assay

Increased expression (250):
RTN2, PRKAR2B, DIPK1A, HNMT, NEBL, CTSH, RPS4Y1, C1orf115, CPM, CLDN3, ENC1, ANPEP, NUPR1, MB, NBL1, EDNRA, COL4A5, IDH2, AKR7A2, PHYH, FAM171A1, TSPAN4, PPM1H, CEP15, RARRES1,
EXPH5, TSPYL5, THBS1, PCP4, MAF, NPY, SLC2A10, DACH1, GAS1, GPNMB, SFRP1, EFEMP1, CCN2, ID1, GATD3, MSMB, WFDC2, SCG5, HS2ST1, CFB, PDZRN3, MSRB2, DOCK4, ACP3, DCXR,
KCNJ2, PLD3, NMU, LAMP3, SLC4A4, ALDH1A3, CCL20, UQCRC1, TMEM176B, TIMP3, NEDD9, LOXL1, ALDH1A2, DCN, RNF144A, PCSK1N, RFK, TMSB15A, IGF1, TNNT1, PFKL, LTBP1, ADAMDEC1, FBLN1, BPHL,
MAN1C1, MMP7, RRS1, TM7SF2, IL10RB, ALDH3A2, H2AC25, CHST15, FKBP1B, APPBP2, PROM1, NOTCH1, MICAL1, HPRT1, PAK1IP1, PTGER4, IMPA2, GMDS, AOC1, PER3, PCYOX1, VPS37C, TNS3, PTPRN2, CRYM,
OLFM4, ENOSF1, RASGRP1, TBC1D8, SDC1, MPP1, POGLUT2, SUCLG2, BTG2, TNNC2, CES1, TXNDC9, CCR5, NCOA1, PADI2, OSR2, KDELR3, SIDT2, MXRA5, TMC5, PLLP, C1QA, CYB561, CCL5, C2,
DMXL1, HAMP, MOXD1, SHTN1, RGCC, HPSE, CADM1, TOX3, AHR, ASH2L, EFNB2, TMEM176A, B3GNT2, CLEC7A, EPHX1, CYP39A1, FBP1, PLEKHB1, PIP5K1B, ACP5, TMPRSS4, ISOC1, SLC25A11, MAGI2, CCR1,
HPGD, NR2F1, ACAT1, FRMD4B, RCBTB2, HMG20B, ADGRL2, ARMCX1, SERPINB6, SMCO4, ZMIZ2, ERLIN2, COG7, HCLS1, DHRS9, LGR5, KCNJ15, KLK3, PCGF2, KLHL41, SLC7A8, SYNJ2, GREB1, TRPS1, QKI,
SPART, DPYD, IL1R1, RTN3, CCL4, DDX10, PER2, LTF, NKX3-1, CHKB, SIX1, PLA2G7, ARL3, SEMA3C, NRIP1, SLC47A1, PRKACB, TNNI2, BCL2, CCP110, FUCA1, VANGL1, HSD11B2, FZD5, NANS,
TPPP3, ZCCHC14, GABRP, HMGB3, DLD, SIX2, EPHX2, TIMM8B, BCAS1, TUBA1A, RNF167, MYCL, CPVL, MGAT2, C3AR1, FBLN5, TRMT1L, NR1D2, SLC44A4, NDFIP1, SLC39A8, ABHD11, TMPRSS2, BMI1, NDP,
ZMIZ1, EMX2, MAL, NETO2, ACOT7, SFXN3, IQGAP2, CRTC3, GNE, LPAR1, STK39, CHMP4A, GNAL, TRIM36, CLSTN1, TXNIP, TSPAN8, UNC13B, COQ8A, TOGARAM1, H1-0, POLR2L, ACP2, SLC39A6, FTH1

Decreased expression (250):
CASP2, SCGB2A2, PCNA, SCGB1D2, HEATR1, MAP4K4, MPO, HSPA1A, FABP4, HOXC6, SPINK1, SPINK2, AMIGO2, TTR, AKR1B10, TM4SF4, E2F2, RGS5, GAL, EIF2S3, TPD52L1, HSPB8, SCD5, CD58, CAV1,
ACKR1, ARMCX3, SLC2A1, UGT2B28, MAP7, PXDN, PERP, FGB, SPRR1B, MS4A3, HOPX, KCNJ16, CHAC1, POLG2, TIMP4, CYTL1, GRB7, HSPA5, HMGCS2, CTSG, ASNS, ZNF281, DSTN, SLC30A1, PLK1,
TENT5A, HSPA6, TCTN2, SLC38A1, BAALC, LCP1, HNRNPL, SERINC5, DNAJA3, DSG3, RNASE3, CDC42SE1, ELANE, ERGIC2, EDNRB, SLC7A5, CAPN2, GNG12, LINC00623, TRIB3, KRT17, MTF2, BTG1, TMX4, SNAP25,
TMBIM6, RAD23B, ABCG2, KRT6B, SLC38A2, ZFC3H1, SLC75A1, AIM2, GALNT3, ZMYND8, SPRR1A, AHNAK, DNAJB6, HAPLN1, XIC, IGF2BP3, PLIN1, TGFBI, BMAL1, NUTF2, SIGLEC15, MAGEA4, SNRPB, KRT6A, PDZK1,
CLTB, MSX1, RPS26, GABRE, PCDH9, CENPE, CCND2, NOL3, SLC7A11, CLDND1, HGF, MKNK2, CDC42, DNAJC7, KRT16, GSTK1, S100A10, MAN2A1, ADM, PMAIP1, CHN1, VAMP1, TIMM9, NPTX2, PLP2,
GATAD2A, ZBTB18, KLK7, GRB14, GPC3, OPHN1, HNRNPA0, FGA, AADAC, HNRNPH1, IFI6, LRP8, IFI16, CSTA, PLA1A, ZYX, SERPINE2, TXNL4B, PRG2, ITIH1, SPRY4, NKX2-2, GBA1LP, KANK1, RNASE2,
CYBB, TFRC, KLK5, S100A12, STK17A, SERPINB5, HEBP2, TNFSF4, IDH3B, PLAAT3, LEF1, CTNNAL1, RAP2B, DDX21, ITGA7, OGT, GSTA1, RNF24, OXTR, CAV2, CPA3, ATP10D, MS4A1, CST6, KLK10,
CDSN, STRAP, DUSP6, SPRR2B, PSMD11, CDKN1A, SLC35G2, PSMF1, CLPX, BMP2, APOA1, ATG3, PCK1, GADD45A, YAF2, CRABP1, LY6E, IKBKE, ANXA1, LMOD1, PRIM1, PDIA4, DERA, NMB, GPR87,
FASTKD5, CD99, SSBP1, KLK6, CASP8, AZU1, NPY1R, EMP1, UXT, MDM4, CST1, ZBTB35, CYP2E1, GLA, STK32B, XRCC2, RNF11, AKAP12, CCNT1, SLPI, ZNF721, RGS16, ETS1, DPP8, MAP1LC3B,
KRT7, POTEKP, CCNB1, AGTR1, CSNK2A1, ARG1, PARP4, HBP1, ZC3HAV1, PLS3, CALML3, CTSE, YWHAB, PHLDA3, CA12, CKS2, RBM26, CTSV, CLDN17, PAQR6, PFDN6, ISCU, TP63, CARHSP1, DDIT3
